Organism: Homo sapiens
Source: Enrichr library RummaGEO DrugPerturbations 2025
Set type: genes differentially expressed after treatment with a drug or compound
Resource: https://rummageo.com/

Up-regulated or higher (633):
TMEM131L, TTC14, MDM4, RORC, SLC25A16, GLUL, SCYL1, ST8SIA2, PSAT1, PHF20L1, PALS2, ANTXR1, WDR55, MMP24, CUL5, ARHGEF10, ANKRA2, MCEMP1, SESN3, MIDN, SYT1, RAG2, NMT2, SYK, SPRY4,
BBIP1, SLFN5, EPG5, NLGN1, SKOR1, ARB2A, EVA1C, CD8A, SLC28A2, PRTG, PLEKHA5, TNIK, PWWP2A, SLC7A3, ATP8A2, DDX60L, LRRC37A3, ANKRD50, IQGAP2, CUX1, TRAT1, TAF13, EPAS1, SETD1B, UBE2F,
NFIL3, LRP5, TCF7L2, MICU3, ABL2, GRK3, MTERF1, ADAMTS17, TPBG, SLC1A1, PDE8A, ZBTB18, COL11A1, SNX29, KDM7A, SCN7A, UBN2, KDM5A, SLC27A6, TRIM2, NPY, TANC1, IGF1R, DYNC1H1, GPR52,
SPRING1, FMN1, CFAP92, PFKFB2, DLGAP4, VPS13C, STRN3, MYO1A, CCDC171, FRAS1, UGT2B28, PHACTR2, TBC1D32, RAB3IP, LRP12, EXT1, SLC35E2B, MYO7B, AKR1C1, CEP70, UNC13B, ATF7IP, TRIB2, MMP11, SVBP,
ARL5B, PRKD3, USF3, ITPR2, PLXDC1, CEP170, SATB1, SLC35E1, DNAJC16, RHOBTB3, ZNF626, ACTG2, EPC1, CATSPERT, IRS2, C12orf56, EFNB2, RAG1, EXD2, PNPLA3, ERCC4, SEMA3C, SYNRG, OSBPL1A, KIT,
CR1, TMEM163, CDKN2A, CD1E, ARPP21, KRT1, POU2AF1, PKIB, RORB, TFCP2, USP34, CRTAC1, ESYT3, CCNI2, ATAD2B, PLEKHG1, UROC1, ARHGAP32, FRG2, LHFPL2, FYCO1, NPNT, EFCAB14, DCP2, CDH4,
GOLGA6L2, ZNF292, DNAH10, LRCH1, ST3GAL5, PDPR, HOXB3, EPHB6, GOLGA4, GLIS3, KMT2E, PPP1R9A, DCLK3, MBNL2, IRAK1BP1, NEK10, PPP1R13B, HOXA9, CMTM4, XIAP, BTBD7, ZNF12, SLFN14, SVIL, ARLN,
NFX1, FBXO25, EML4, ELOVL4, TIMP2, ACTN1, SGMS2, CDK2AP1, CHI3L1, PCOLCE, ALK, SLC14A1, ZNF521, STXBP1, ZNF711, NKX2-1, CRPPA, SLC4A7, LRRC28, MEF2A, COL5A3, GALNT15, ITIH1, NINL, ZMAT1,
PELI2, DACH1, KRT2, MED13L, PHF6, NEGR1, KIF3A, APBB1IP, HOXB2, KPNA5, PHF14, UBAP1L, RBMX2, DNAAF3, DAPL1, LEF1, MTX3, CORO2A, SYT7, CD8B, PKN2, DNMBP, CCDC186, RIPOR1, PAFAH2,
FKBP5, IDNK, KLHL24, ZFP36L1, PAWR, SLC6A20, PRL, PSMG2, ZFP14, SRD5A1, RHBDD1, CCDC66, WNT5A, MAN1A1, SCRN1, PLAGL1, RBM23, FURIN, HDAC4, ZNF721, MMP13, ATOSA, ZNF326, PRR23C, FAM221A,
PGM2L1, ABCC4, PCBP3, MMP24OS, ERCC6, SMIM14, MCPH1, DHH, ZNF322, SON, FERMT2, TAF2, CHRNA3, PKNOX2, CCNG2, QKI, FRMD3, OR8D1, PYGO1, CILK1, UST, PRDM1, BCL6, NETO1, RTN4RL1,
LRP6, ZNF385D, DCP1A, DAB2, RGPD4, GPC6, XXYLT1, BEST3, SCART1, IRX5, ACSF3, IL17RA, PALLD, RNF150, WNK2, SKI, TFF3, PCDH9, DSTYK, CLDN5, PTDSS1, SAFB2, SOX5, SRPK2, ENAH,
MAB21L1, PLEKHM1, GNAI1, ZNF608, TRRAP, GPRASP1, TASP1, INPP4A, VASH2, IP6K2, OSTM1, TSPYL1, CTCF, GOSR1, COL4A4, BCL11B, SLFN13, PTMS, AHI1, CD28, CDC37L1, KLF16, PTCHD1, MVB12B, DTX1,
GXYLT2, GSE1, CHD6, CCDC50, MOCS1, ALDH1A2, CWC22, CCNH, KRIT1, R3HDM1, PTCRA, TBC1D19, CR2, BRD10, ZNF280D, RIC8B, TPO, CORIN, ARHGAP19, FRZB, JPH1, EPHX2, PGM3, OTUD1, WNT3,
CMTM8, ZMAT3, IGFBP5, ST6GALNAC1, MSRB2, SOSTDC1, CYP2U1, DRC7, MIB1, CAMK2D, SLC25A53, RNF146, MARCHF9, TFAP2C, ZNF493, CPNE4, MAF, BIRC6, MEAK7, ZMYND8, ZNF555, KDM4C, RBL1, ELAPOR2, VSTM4,
TARS3, ABCG1, CYP2E1, OR10J1, SEC24D, DGKG, YPEL2, RTL6, OR56A3, MYRFL, CLIP4, MNS1, MSL3B, ADTRP, IRAG2, SNX13, BMP10, DOP1A, ASH1L, EMC10, AKR1B10, CHD1, JAK1, SYNGAP1, PTPRD,
CBFA2T3, TMIGD2, BMP7, ATRX, CSNK1G3, GPM6B, RMDN2, TK2, PTPN3, PNISR, GJB2, PAX5, RAB27B, THEMIS, ZNF853, IKZF3, ATP6V1G1, DIP2C, PDE9A, AFF2, FSTL1, ZBTB10, ARHGAP24, TSPAN5, SELENOK,
BAMBI, ZNF429, TOB2, KBTBD11, PTPN13, TEX14, GDAP1, RUBCNL, ADAMTS1, CD1D, KIAA1217, TNFAIP3, SLC16A10, KCTD1, ZDHHC24, TENM1, TBCEL, CLN5, SLC44A5, FARS2, WASHC2C, DNAI7, AUTS2, DUSP19, CEP63,
TFDP2, ITIH3, LAX1, ACCS, SOCS6, GNPTAB, SHB, RGS6, TOP2B, COL6A6, CYP19A1, PLPP3, CHDH, PCDHB15, LEPROT, PMEPA1, KIDINS220, AFF3, CDC42EP3, SPART, BFSP2, USP53, UBE2W, SLC9A9, TTC3,
ITGA9, UGT2A1, MTHFD2L, CCDC192, OVCH1, KLHL28, SLCO6A1, DCN, HIPK2, C10orf88, KRT73, PCDHGA10, PON1, SKAP1, F13A1, PCDHGA1, TSC1, MAU2, MTREX, POU3F2, PCDH10, TRAM2, RSBN1, POF1B, LRIG2,
PPP2R5C, PPARD, DRP2, MYLIP, P2RX6, UGCG, STAM, JMY, NFIA, MXI1, PLXDC2, GARRE1, HOXB4, ADAM33, SERTAD4, P2RX1, RPS6KA2, MSTN, ZCCHC2, MED12, MARCHF6, DSE, TNRC6C, ATP6V0A4, FAM184A,
LZTFL1, LPP, GLCCI1, ARFGEF1, HOMER2, C1orf105, RECK, LYST, FAM91A1, NFATC1, DPYSL5, PCDHGA12, MED12L, DGKE, ITGB6, SLC35G3, MTA3, SLC44A3, FAM89A, OR13A1, CABCOCO1, KNG1, RAB21, TCEA3, MEF2C,
AJAP1, XCL1, STXBP5, ABAT, KIAA0319, KIN, ZNF101, CEP128, ETV5, PRAMEF26, NRIP1, SERPINB9, KMT5B, SUCNR1, ARHGAP31, ZNF552, ARHGAP10, ARSJ, ZNF423, RASEF, NOTCH3, SLC16A2, CD200R1L, RAB3GAP1, TOGARAM1,
SLIT3, RUNDC1, OR10R2, DSCAM, TENM4, RASSF6, VCAM1, ZFYVE9, TSC22D1, CD247, CEP120, UMODL1, SUPT20H, SCN3A, CCDC144A, BOLL, HRK, FGR, PHLPP1, SLAIN1, C1QL3, P2RY10, BMPR2, ERN1, ATP6V1B2,
MORN3, KIZ, ZNF805, SH3GL3, NRBF2, RBM48, MYEF2, SPATA6L, CALN1, TTC39A, ZNF595, SLFN12, NR3C2, LDLRAD4, NCOA1, CERK, RORA, ITGA6, IL26, ANAPC2, SLC12A2, MSI2, JAML, TBL1X, ANKRD54,
HOXA10, PCDHGA7, ARHGEF7, PLCB1, SH3TC1, CACNB2, FBH1, WNT10A

Down-regulated or lower (22):
FAM81A ITGAM DUSP9 ITPRIPL1 FRMPD2 JCHAIN WFIKKN2 PREX1 GPC4 PABPC4L HRH2 CACHD1 EFHC2 SRGN CD70 ANXA2 SLC4A4 EMB SLC41A1 SEPTIN11 ENPP4 MAP9

Gene list: GSE218060 5 V 0 DECITABINE HUMAN
Study: GSE218060
